Set: LJP005 HCC515 24H-TG-101348-10
Species: Homo sapiens
Database: Enrichr library LINCS L1000 Chem Pert
Set type: genes differentially expressed after treatment with a drug or compound
Resource: https://clue.io/

Up-regulated or higher (129):
- ACKR3 (atypical chemokine receptor 3)
- ACLY (ATP citrate lyase)
- ACSL3 (acyl-CoA synthetase long chain family member 3)
- ALDH2 (aldehyde dehydrogenase 2 family member)
- ALDOC (aldolase, fructose-bisphosphate C)
- APBB2 (amyloid beta precursor protein binding family B member 2)
- ARIH1 (ariadne RBR E3 ubiquitin protein ligase 1)
- ARL8B (ARF like GTPase 8B)
- ARMCX1 (armadillo repeat containing X-linked 1)
- ASMTL (acetylserotonin O-methyltransferase like)
- ATP2B1 (ATPase plasma membrane Ca2+ transporting 1)
- BNIP3L (BCL2 interacting protein 3 like)
- BRD2 (bromodomain containing 2)
- C14orf132 (chromosome 14 open reading frame 132)
- CCNG2 (cyclin G2)
- CD9 (CD9 molecule)
- CDIPT (CDP-diacylglycerol--inositol 3-phosphatidyltransferase)
- CES1 (carboxylesterase 1)
- CLU (clusterin)
- CTSA (cathepsin A)
- CXCR4 (C-X-C motif chemokine receptor 4)
- CYP1B1 (cytochrome P450 family 1 subfamily B member 1)
- CYP4B1 (cytochrome P450 family 4 subfamily B member 1)
- CYP51A1 (cytochrome P450 family 51 subfamily A member 1)
- CYRIA (CYFIP related Rac1 interactor A)
- DHCR24 (24-dehydrocholesterol reductase)
- DHCR7 (7-dehydrocholesterol reductase)
- EBP (EBP cholestenol delta-isomerase)
- EPHX1 (epoxide hydrolase 1)
- ERG28 (ergosterol biosynthesis 28 homolog)
- FADS2 (fatty acid desaturase 2)
- FAM117A (family with sequence similarity 117 member A)
- FASN (fatty acid synthase)
- FDFT1 (farnesyl-diphosphate farnesyltransferase 1)
- FDPS (farnesyl diphosphate synthase)
- FOXO3 (forkhead box O3)
- FOXO4 (forkhead box O4)
- FTH1 (ferritin heavy chain 1)
- FUCA1 (alpha-L-fucosidase 1)
- G6PD (glucose-6-phosphate dehydrogenase)
- GABARAPL2 (GABA type A receptor associated protein like 2)
- GCLC (glutamate-cysteine ligase catalytic subunit)
- GDI1 (GDP dissociation inhibitor 1)
- GPNMB (glycoprotein nmb)
- GPR137B (G protein-coupled receptor 137B)
- GREM1 (gremlin 1, DAN family BMP antagonist)
- GRN (granulin precursor)
- H1-2 (H1.2 linker histone, cluster member)
- H2AC6 (H2A clustered histone 6)
- H2BC12 (H2B clustered histone 12)
- H2BC12L (H2B clustered histone 12 like)
- H2BC21 (H2B clustered histone 21)
- H2BC5 (H2B clustered histone 5)
- H2BC7 (H2B clustered histone 7)
- H2BC9 (H2B clustered histone 9)
- H3C10 (H3 clustered histone 10)
- H4C8 (H4 clustered histone 8)
- HBP1 (HMG-box transcription factor 1)
- HCFC1R1 (host cell factor C1 regulator 1)
- HECA (HECA ribonucleoprotein granule regulator)
- HERC1 (HECT and RLD domain containing E3 ubiquitin protein ligase family member 1)
- HLA-DQA1 (major histocompatibility complex, class II, DQ alpha 1)
- HMGCR (3-hydroxy-3-methylglutaryl-CoA reductase)
- HMGCS1 (3-hydroxy-3-methylglutaryl-CoA synthase 1)
- HMOX1 (heme oxygenase 1)
- HSD17B7 (hydroxysteroid 17-beta dehydrogenase 7)
- IDI1 (isopentenyl-diphosphate delta isomerase 1)
- IDS (iduronate 2-sulfatase)
- IFI6 (interferon alpha inducible protein 6)
- IGF2R (insulin like growth factor 2 receptor)
- IGKV1-5 (immunoglobulin kappa variable 1-5)
- INSIG1 (insulin induced gene 1)
- KLHL24 (kelch like family member 24)
- LAMP1 (lysosome associated membrane protein 1)
- LDLR (low density lipoprotein receptor)
- LSS (lanosterol synthase)
- MAFB (MAF bZIP transcription factor B)
- MAOA (monoamine oxidase A)
- MAPRE2 (microtubule associated protein RP/EB family member 2)
- ME1 (malic enzyme 1)
- MPPED2 (metallophosphoesterase domain containing 2)
- MSMO1 (methylsterol monooxygenase 1)
- MTSS1 (MTSS I-BAR domain containing 1)
- MXI1 (MAX interactor 1, dimerization protein)
- NEBL (nebulette)
- NEU1 (neuraminidase 1)
- NFE2L1 (NFE2 like bZIP transcription factor 1)
- NPC2 (NPC intracellular cholesterol transporter 2)
- NSDHL (NAD(P) dependent 3-beta-hydroxysteroid dehydrogenase NSDHL)
- NUPR1 (nuclear protein 1, transcriptional regulator)
- PBXIP1 (PBX homeobox interacting protein 1)
- PECAM1 (platelet and endothelial cell adhesion molecule 1)
- PIK3R3 (phosphoinositide-3-kinase regulatory subunit 3)
- PLCG2 (phospholipase C gamma 2)
- PRKAR2B (protein kinase cAMP-dependent type II regulatory subunit beta)
- PSAP (prosaposin)
- RAB9A (RAB9A, member RAS oncogene family)
- RETREG3 (reticulophagy regulator family member 3)
- RRAGC (Ras related GTP binding C)
- RRAGD (Ras related GTP binding D)
- SC5D (sterol-C5-desaturase)
- SCD (stearoyl-CoA desaturase)
- SCG5 (secretogranin V)
- SCPEP1 (serine carboxypeptidase 1)
- SELENOP (selenoprotein P)
- SH3BGRL (SH3 domain binding glutamate rich protein like)
- SNN (stannin)
- SQLE (squalene epoxidase)
- SQSTM1 (sequestosome 1)
- STX12 (syntaxin 12)
- STXBP1 (syntaxin binding protein 1)
- SWAP70 (switching B cell complex subunit SWAP70)
- TBC1D9 (TBC1 domain family member 9)
- TIPARP (TCDD inducible poly(ADP-ribose) polymerase)
- TM7SF2 (transmembrane 7 superfamily member 2)
- TPP1 (tripeptidyl peptidase 1)
- TPST2 (tyrosylprotein sulfotransferase 2)
- TSC22D3 (TSC22 domain family member 3)
- TTC3 (tetratricopeptide repeat domain 3)
- TTC39A (tetratricopeptide repeat domain 39A)
- TUBB2A (tubulin beta 2A class IIa)
- UCHL1 (ubiquitin C-terminal hydrolase L1)
- UCP2 (uncoupling protein 2)
- UGDH (UDP-glucose 6-dehydrogenase)
- USP9X (ubiquitin specific peptidase 9 X-linked)
- WASHC4 (WASH complex subunit 4)
- WDTC1 (WD and tetratricopeptide repeats 1)
- YPEL5 (yippee like 5)
- ZNF91 (zinc finger protein 91)

Down-regulated or lower (175):
ACTA2, AEBP1, AKAP12, ALDH1A3, ANXA1, APOBEC3B, ARHGDIB, ASPM, ATAD2, AURKA, BIRC5, BRCA1, BUB1, CA2, CCL2, CCNA2, CCND1, CDC20, CDC25A, CDC6, CDCA4, CDK1, CDK2, CENPU, CEP55,
CHEK1, CHEK2, CKS1B, COL3A1, COL4A1, COL4A2, COL5A1, COL5A2, COL6A2, CXCL14, CXCL2, CXCL8, DDB2, DDX21, DKK1, DLC1, DLGAP5, DLK1, DNAJC9, DTL, ECT2, EMG1, EMP1, FABP5, FANCI,
FBLN1, FEN1, FKBP14, FOSL1, FXYD5, GALNT12, GBP1, GINS1, GINS2, GPR171, HBB, HMMR, HOXB7, IFI16, IFRD2, IGFBP3, IGFBP4, IGFBP7, IL1RAP, IL6, ITM2A, KIF18B, KIF20A, KRT18, KRT19,
KRT7, KRT81, LAMB1, LDHB, LEF1, LGALS1, LGALS3BP, LIF, LMNB1, LOX, LPAR1, LTF, LUM, LY6E, MAD2L1, MAPK13, MCAM, MCM10, MCM2, MCM3, MCM4, MCM5, MCM6, MCM7, MELK,
MLLT11, MTHFD1, MUC5B, MYC, NCAPG, NEK2, NET1, NIBAN1, NME4, NMI, NOLC1, NOP16, NT5E, ORC6, PBK, PCLAF, PCNA, PCOLCE, PDE4B, PDGFRA, PDSS1, PFKP, PHLDA1, PLAC8, PLAUR,
PLK4, POLE2, POSTN, PRIM1, PRPS2, PTX3, PYCR1, RAD51, RAD51AP1, RCAN1, RFC2, RFC3, RFC4, RGS2, RHOBTB3, RNASEH2A, RRM2, SERPINH1, SFRP1, SHCBP1, SKP2, SMAGP, SMC2, SPDL1, SPRY2,
STRA13, SUV39H1, TFPI2, TGM2, TIPIN, TK1, TM4SF1, TMEM109, TMPO, TNC, TNFAIP6, TOP2A, TPM1, TPX2, TRIM14, TRIP13, TSPAN8, TTK, TYMS, UCK2, USP1, VCAN, VRK1, YKT6, ZWINT
